Silenced gene: SMC5
Species: Homo sapiens
Database: CM4AI KOLF21J CRISPRi Gene Perturbation Atlas, Harmonizome

Up-regulated genes (253):
ABLIM3, ACKR3, ADAD2, AHCY, ALDH3B1, ALOX15B, ANGPTL5, ANKRD2, APOB, AQP7, ARHGAP15, ARHGAP20, ARL3, ARR3, ASIC4, ATP13A2, ATP2A2, B4GALNT1, BICRA, BTBD19, BTN3A3, C11orf87, C17orf78, C1orf162, C2CD4B,
C5orf46, C6, C6orf58, C7orf25, C8orf74, CA7, CACNA1G, CACNA2D3, CALHM5, CALML6, CALR3, CATSPERZ, CD101, CD200R1L, CD27, CD53, CDR2L, CEBPA, CELA2A, CFAP210, CHRNA6, CIITA, CIMIP5, CLDN2, CLEC4D,
CLTC, COX4I2, CRIP2, CRYBA1, CXCR4, CXCR6, CYBC1, CYP2J2, DAND5, DES, DNAH12, DRC5, EIF2B4, ERMN, ERN1, ETNPPL, F10, F5, FAM50A, FAM86B2, FATE1, FBXO15, FNDC8, FPGT, FPR2,
FSCN3, FXYD3, G6PC1, GALNT9, GBA3, GIP, GJA5, GMNC, GNGT2, GNL3, GOLGA6L4, GOLGA8K, GPAT3, GPATCH2L, GPR26, GPR85, GRIN3A, GTPBP3, HAL, HAPLN3, HAS2, HCRTR1, HJV, HNF4A, HOPX,
HRH1, HSD17B7, IFNL4, IFT81, INHA, ITGB5, JAML, JUNB, KCNIP3, KCNS1, KLHL34, KLRD1, LARGE1, LCN12, LCN15, LCN8, LDB3, LGALS2, LIX1L, LMOD2, LOC122526780, LPA, LRIT3, LRRC70, LRRC73,
MAEL, MAGEA4, MAP3K19, MED13, MFAP5, MINAR2, MPI, MTMR8, MUC13, MYBPHL, NACA2, NCCRP1, NDST4, NLRP6, NPPC, NPSR1, NR1I2, NRGN, NRSN1, NUDCD2, NUDCD3, NUDT18, ODAD1, OR2A14, OR4D9,
OR56B1, OR8A1, OVOL2, P2RY13, PADI3, PANO1, PCDHAC2, PCDHGA9, PDE4DIP, PDZRN4, PEBP4, PFKL, PLEKHF2, PPP1R3G, PRKG2, PRODH, PRR35, PRSS38, PSCA, PSORS1C1, PTDSS2, PTGDR, PTGS1, PTPRH, PUS7,
PWWP2A, PXN, RAB11FIP5, RHCG, RIN1, RIPOR1, RIPOR3, RLN1, RNASE9, RPA4, RPL3L, RPS27A, RTBDN, SALL3, SANBR, SELPLG, SEMA4A, SETD3, SGCG, SGCZ, SGK2, SIAH3, SLC26A4, SLC28A2, SLC2A2,
SLC35G5, SLC51B, SLC6A13, SLC6A17, SLX1A, SMIM38, SP5, SPACDR, SPI1, SPN, SRPK3, STEAP4, STOML1, SULT1C3, SUPT6H, SUV39H2, SYNE3, TAF1A, TAS1R1, TBC1D10C, TBC1D2, TBX6, TCERG1L, TLR3, TMEM185B,
TMEM198, TMOD4, TMPRSS12, TMPRSS6, TNFRSF14, TREX2, TSPAN8, TTC24, TUFM, TXLNB, UBE2Q1, UCP3, UGP2, ULK2, VXN, WFDC3, WFDC8, XPO6, YTHDF1, ZFP2, ZMAT1, ZMYND12, ZNF114, ZNF404, ZNF551,
ZNF692, ZNF804B, ZNF843
